# GSE165647_2_v_7_cry2_mouse

Organism: Mus musculus (genes given as human orthologs)
Source: Harmonizome dataset RummaGEO Gene Perturbation Signatures
Set type: gene perturbation
Association: gene-gene perturbation associations by differential expression of genes across RNA-seq samples from NCBI GEO
Measurement: gene expression by RNA-seq

sample cry2 high density âx80x93 biological replicate mefs /variation stable overexpression c myc wt 500 cells/well mouse embryonic fibroblasts vs sample cry2 d325h high density âx80x93 biological replicate mefs /variation stable overexpression c myc 500 cells/well mouse embryonic fibroblasts (RummaGEO, )

Increased expression (91):
LRRC49 PRKCI XBP1 SORD CFAP68 CCHCR1 USP28 BIRC2 SC5D ZNF740 HMGCS1 DHCR7 MMAB SNAP23 ACKR3 SREBF2 PMVK TNIP2 KCNJ8 AP4M1 MEST LSS NSDHL ABTB1 FADS1
CNOT6 H2AZ2 KLHL40 POLI AMPD3 SH3BP5L DPYSL5 GK5 RASGRF2 ECHS1 ZNF496 ACADL EPB41 ALDOC CCL2 PIM1 WDR1 RABL2B FBXO21 SLC25A51 INSIG1 TMEM64 KLHL25 ABHD18 BNIP3L
NR2E1 LIFR KCTD20 NDST2 CLYBL P4HA3 SCN4A TRIP10 TSGA10IP APPBP2 APH1B PFKFB3 WDR45B MGARP FAM221A FGFR2 SCN9A CTBS MB ADAP2 ATG12 NRGN ZRANB3 GALM CYP51A1
KCNK3 TCTN2 NAPRT UBE3B ADA EML1 TMEM123 MYOCD CCDC190 MAOB SEPTIN2 FBXO36 SNX2 PNOC ASL GNAI3

Decreased expression (54):
- ABL2 (ABL proto-oncogene 2, non-receptor tyrosine kinase)
- ACVR1C (activin A receptor type 1C)
- ADAM8 (ADAM metallopeptidase domain 8)
- ADGRB3 (adhesion G protein-coupled receptor B3)
- ANK1 (ankyrin 1)
- ARC (activity regulated cytoskeleton associated protein)
- BAG4 (BAG cochaperone 4)
- CDIPT (CDP-diacylglycerol--inositol 3-phosphatidyltransferase)
- CDK12 (cyclin dependent kinase 12)
- CHD1 (chromodomain helicase DNA binding protein 1)
- CIMIP3 (ciliary microtubule inner protein 3)
- CKM (creatine kinase, M-type)
- CPT1C (carnitine palmitoyltransferase 1C)
- DGAT2L6 (diacylglycerol O-acyltransferase 2 like 6)
- EIF4G3 (eukaryotic translation initiation factor 4 gamma 3)
- FASN (fatty acid synthase)
- FIBCD1 (fibrinogen C domain containing 1)
- GCN1 (GCN1 activator of EIF2AK4)
- GLP1R (glucagon like peptide 1 receptor)
- GTF3C1 (general transcription factor IIIC subunit 1)
- HOMER3 (homer scaffold protein 3)
- IER2 (immediate early response 2)
- IVL (involucrin)
- KCNAB1 (potassium voltage-gated channel subfamily A regulatory beta subunit 1)
- LRAT (lecithin retinol acyltransferase)
- LTB4R2 (leukotriene B4 receptor 2)
- MAP3K6 (mitogen-activated protein kinase kinase kinase 6)
- MAPRE3 (microtubule associated protein RP/EB family member 3)
- MASP1 (MBL associated serine protease 1)
- MYB (MYB proto-oncogene, transcription factor)
- NUDT12 (nudix hydrolase 12)
- P2RY6 (pyrimidinergic receptor P2Y6)
- PDCD11 (programmed cell death 11)
- PDRG1 (p53 and DNA damage regulated 1)
- PHC2 (polyhomeotic homolog 2)
- PIEZO1 (piezo type mechanosensitive ion channel component 1 (Er blood group))
- PIWIL4 (piwi like RNA-mediated gene silencing 4)
- PTK2B (protein tyrosine kinase 2 beta)
- PTPN3 (protein tyrosine phosphatase non-receptor type 3)
- RASA2 (RAS p21 protein activator 2)
- RFTN1 (raftlin, lipid raft linker 1)
- SACK1B (scaffolding CK1 anchoring protein B)
- SACK1G (scaffolding CK1 anchoring protein G)
- SASH1 (SAM and SH3 domain containing 1)
- SCMH1 (Scm polycomb group protein homolog 1)
- SHISAL2B (shisa like 2B)
- SIPA1L3 (signal induced proliferation associated 1 like 3)
- SLC48A1 (solute carrier family 48 member 1)
- TPST2 (tyrosylprotein sulfotransferase 2)
- TRAPPC5 (trafficking protein particle complex subunit 5)
- VAMP5 (vesicle associated membrane protein 5)
- VPS33B (VPS33B late endosome and lysosome associated)
- ZFP36L2 (ZFP36 like 2 zinc finger CCCH-type)
- ZFPM1 (zinc finger protein, FOG family member 1)

Study: GSE165647
Link: https://rummageo.com/term-search?q=GSE165647
